Gene list: LJP005 MCF10A 24H-CGP-60474-0.04
Species: Homo sapiens
Database: Enrichr library LINCS L1000 Chem Pert
Set type: genes differentially expressed after treatment with a drug or compound
Resource: https://clue.io/

Up-regulated or higher (42):
ABCC5 AKR1B10 ALDH3A1 CHMP6 CNN1 DHRS2 EXOSC4 FAM216A FBLN1 FGG FKBP11 GAA GABRP GAS1 GPC3 GPM6B GPX2 HNRNPD ID1 IL1R2 KRT19 MMP7 OBSL1 PER2 PYCR1
RAB11FIP1 RARRES2 S100A7 SERPINA3 SGCB SLC38A1 SLPI SPATA20 SPINK1 SPRR1A SPRR3 ST6GALNAC2 STK26 THBS2 TIMM22 TM4SF4 TNFAIP2

Down-regulated or lower (65):
- ARHGAP29 (Rho GTPase activating protein 29)
- TOP2A (DNA topoisomerase II alpha)
- CD24 (CD24 molecule)
- EFNB2 (ephrin B2)
- HMOX1 (heme oxygenase 1)
- CST7 (cystatin F)
- SDC2 (syndecan 2)
- RGS1 (regulator of G protein signaling 1)
- GPX3 (glutathione peroxidase 3)
- ETV1 (ETS variant transcription factor 1)
- HOXC6 (homeobox C6)
- MLLT11 (MLLT11 transcription factor 7 cofactor)
- NKX3-1 (NK3 homeobox 1)
- MAF (MAF bZIP transcription factor)
- PLAAT3 (phospholipase A and acyltransferase 3)
- SCNN1A (sodium channel epithelial 1 subunit alpha)
- ATF5 (activating transcription factor 5)
- HBEGF (heparin binding EGF like growth factor)
- ADI1 (acireductone dioxygenase 1)
- BCHE (butyrylcholinesterase)
- ENC1 (ectodermal-neural cortex 1)
- PCK1 (phosphoenolpyruvate carboxykinase 1)
- CHMP4A (charged multivesicular body protein 4A)
- TRBC1 (T cell receptor beta constant 1)
- ITGAV (integrin subunit alpha V)
- SPATS2L (spermatogenesis associated serine rich 2 like)
- FOXF1 (forkhead box F1)
- NEBL (nebulette)
- MAP7 (microtubule associated protein 7)
- GLRX (glutaredoxin)
- ITGAE (integrin subunit alpha E)
- NRP1 (neuropilin 1)
- AZGP1 (alpha-2-glycoprotein 1, zinc-binding)
- PAPSS2 (3'-phosphoadenosine 5'-phosphosulfate synthase 2)
- DAB2 (DAB adaptor protein 2)
- LSM5 (LSM5 homolog, U6 small nuclear RNA and mRNA degradation associated)
- CLEC2B (C-type lectin domain family 2 member B)
- CAV2 (caveolin 2)
- SGK1 (serum/glucocorticoid regulated kinase 1)
- ATP1B1 (ATPase Na+/K+ transporting subunit beta 1)
- SLC4A4 (solute carrier family 4 member 4)
- IGFBP5 (insulin like growth factor binding protein 5)
- HOXC10 (homeobox C10)
- PTPRD (protein tyrosine phosphatase receptor type D)
- AQP3 (aquaporin 3 (Gill blood group))
- RND3 (Rho family GTPase 3)
- TMEM100 (transmembrane protein 100)
- MAPK13 (mitogen-activated protein kinase 13)
- IGHM (immunoglobulin heavy constant mu)
- TPMT (thiopurine S-methyltransferase)
- MTSS1 (MTSS I-BAR domain containing 1)
- HLA-DQA1 (major histocompatibility complex, class II, DQ alpha 1)
- PLAAT4 (phospholipase A and acyltransferase 4)
- CAMK2N1 (calcium/calmodulin dependent protein kinase II inhibitor 1)
- CA2 (carbonic anhydrase 2)
- AUTS2 (activator of transcription and developmental regulator AUTS2)
- GPM6A (glycoprotein M6A)
- PLOD2 (procollagen-lysine,2-oxoglutarate 5-dioxygenase 2)
- CD36 (CD36 molecule (CD36 blood group))
- RUBCNL (rubicon like autophagy enhancer)
- NR2F2 (nuclear receptor subfamily 2 group F member 2)
- TARP (TCR gamma alternate reading frame protein)
- IGHD (immunoglobulin heavy constant delta)
- VEGFA (vascular endothelial growth factor A)
- FZD7 (frizzled class receptor 7)
